Organism: Homo sapiens
Source: Harmonizome dataset DeepCoverMOA Drug Mechanisms of Action
Set type: drug perturbation
Association: gene-small molecule associations by differential expression of gene following small molecule perturbation
Measurement: protein expression by mass spectrometry

High expression (100):
PALM3, HMGCR, ROGDI, MYH13, MEX3C, GREB1, PML, AMOT, CYBA, GRK6, SLC38A2, CYP1A1, ZBTB17, RAB11FIP4, TMEM51, NGFR, ZNF175, TLE5, EVI5, SCD, TACSTD2, CLIC3, FGFBP1, IL6ST, PDIA4,
STYK1, NME3, IRAK2, TMEM98, ZFP30, GEM, RBX1, NFAT5, CYBRD1, DEGS1, MT-ATP6, UQCRB, BAIAP3, TNKS2, ABHD2, BCLAF3, IFT22, CYP24A1, NOP10, ACSL4, ARHGEF3, PTP4A2, SPCS1, GLS, ZNF174,
GGA2, NOVA2, ABCD1, SREBF1, EPN3, CTTNBP2, CDKN1A, LYST, ZNF740, IFNGR1, MYRF, PDLIM5, ESAM, BHMT, MRPS24, ABHD3, SRSF8, SMAD3, ANAPC11, SEMA3A, CRYBG2, DERPC, ARL6IP1, SLC25A29, MIDN,
SMO, NR4A2, ITGB2, KCNAB2, FOXP4, AKAP12, TMEM135, MPZL2, SUMO1, DCHS1, EPB41L1, SYNPO, PCDH1, CACNA1E, TAF8, ARL4C, CDA, NIPA2, TMPO, MOCS1, SQLE, ABTB1, CDC42EP3, KCNK1, DAP

Low expression (100):
PLIN2, LTN1, IFI30, PEX7, NOL3, CHAC1, RNF111, SCAND3, ZSWIM6, RGN, WHR1, VGF, SLC25A39, FGB, CEP104, MYPOP, INAVA, TAPT1, C9orf40, SESN2, TMEM64, ATP23, SESN1, ZNF12, PNPLA2,
TOR1AIP2, ZNF623, ELK1, MGMT, ZNF263, COQ4, TRIB3, S100A14, RAB30, COQ10B, STC2, PROS1, LRFN3, AMACR, BORCS5, HELQ, KLHL27, SLC2A4RG, PSEN2, SPTB, B9D1, ZKSCAN2, FUT1, UBE2B, ZNF2,
SLC12A8, CXCL16, TSPAN4, COQ2, TMEM143, PPCDC, MROH6, CEP72, BAIAP2, SH2D5, FABP6, UBL7, ZNF33A, SLC37A1, TMC4, GNAZ, MID2, ATF6B, TTC39A, RNF130, DZIP3, TPGS2, C1QTNF3, PLSCR1, P2RX4,
MYO18B, CNTLN, NRP1, RTL6, WIPI1, LMLN, KIF27, HERPUD1, PMF1, JUN, DPP4, MOCS2, PPARD, ZNF675, TNFAIP1, FNIP1, SELENOF, F13A1, STEAP1, TPK1, CR2, UPP1, SLC25A52, HOXB9, PAFAH1B2

Gene set: LXR-623
Link: https://pubchem.ncbi.nlm.nih.gov/compound/16734800
